Organism: Homo sapiens
Source: Harmonizome dataset CMAP Signatures of Differentially Expressed Genes for Small Molecules
Set type: small molecule perturbation
Association: gene-small molecule associations by differential expression of gene following small molecule perturbation
Measurement: gene expression by microarray

Increased expression (98):
- RANBP3 (RAN binding protein 3)
- TMF1 (TATA element modulatory factor 1)
- NBL1 (NBL1, DAN family BMP antagonist)
- SLC30A5 (solute carrier family 30 member 5)
- DTX3 (deltex E3 ubiquitin ligase 3)
- TMEM161A (transmembrane protein 161A)
- TRAK1 (trafficking kinesin protein 1)
- AKT2 (AKT serine/threonine kinase 2)
- MOB3B (MOB kinase activator 3B)
- BRF2 (BRF2 general transcription factor IIIB subunit)
- CSRP2 (cysteine and glycine rich protein 2)
- RFPL2 (ret finger protein like 2)
- AIM2 (absent in melanoma 2)
- ITM2A (integral membrane protein 2A)
- PRDM14 (PR/SET domain 14)
- PLA2G2A (phospholipase A2 group IIA)
- TIMM44 (translocase of inner mitochondrial membrane 44)
- ABCF2 (ATP binding cassette subfamily F member 2)
- GRIN1 (glutamate ionotropic receptor NMDA type subunit 1)
- KRIT1 (KRIT1 ankyrin repeat containing)
- CDK3 (cyclin dependent kinase 3)
- NUDT4 (nudix hydrolase 4)
- PFKFB2 (6-phosphofructo-2-kinase/fructose-2,6-biphosphatase 2)
- ZNF335 (zinc finger protein 335)
- WDR18 (WD repeat domain 18)
- FGFR2 (fibroblast growth factor receptor 2)
- BIN1 (bridging integrator 1)
- ADCY7 (adenylate cyclase 7)
- KLF6 (KLF transcription factor 6)
- HCFC1R1 (host cell factor C1 regulator 1)
- PIP5K1A (phosphatidylinositol-4-phosphate 5-kinase type 1 alpha)
- NUDT2 (nudix hydrolase 2)
- NR4A1 (nuclear receptor subfamily 4 group A member 1)
- CDK10 (cyclin dependent kinase 10)
- HSPA1A (heat shock protein family A (Hsp70) member 1A)
- KLHL18 (kelch like family member 18)
- HERC3 (HECT and RLD domain containing E3 ubiquitin protein ligase 3)
- COX4I1 (cytochrome c oxidase subunit 4I1)
- TFDP2 (transcription factor Dp-2)
- MYL10 (myosin light chain 10)
- GLMN (glomulin)
- RNFT2 (ring finger protein, transmembrane 2)
- HSPH1 (heat shock protein family H (Hsp110) member 1)
- UNC93B1 (unc-93B1 regulator of TLR signaling)
- PARVA (parvin alpha)
- EIF2AK2 (eukaryotic translation initiation factor 2 alpha kinase 2)
- SLC8B1 (solute carrier family 8 member B1)
- MINDY3 (MINDY lysine 48 deubiquitinase 3)
- RANBP10 (RAN binding protein 10)
- ABHD3 (abhydrolase domain containing 3, phospholipase)
- CDKL3 (cyclin dependent kinase like 3)
- PLXNB1 (plexin B1)
- PAPPA2 (pappalysin 2)
- AGAP2 (ArfGAP with GTPase domain, ankyrin repeat and PH domain 2)
- CNKSR1 (connector enhancer of kinase suppressor of Ras 1)
- H4C11 (H4 clustered histone 11)
- DNAJB1 (DnaJ heat shock protein family (Hsp40) member B1)
- CLK1 (CDC like kinase 1)
- TCEA2 (transcription elongation factor A2)
- EXOC7 (exocyst complex component 7)
- GNA11 (G protein subunit alpha 11)
- SPTBN1 (spectrin beta, non-erythrocytic 1)
- IFT122 (intraflagellar transport 122)
- PCDHB3 (protocadherin beta 3)
- DNAJB2 (DnaJ heat shock protein family (Hsp40) member B2)
- MUC1 (mucin 1, cell surface associated)
- TOE1 (target of EGR1, exonuclease)
- SLC28A1 (solute carrier family 28 member 1)
- SDC3 (syndecan 3)
- DUS2 (dihydrouridine synthase 2)
- SNAP23 (synaptosome associated protein 23)
- LIAS (lipoic acid synthetase)
- ADM2 (adrenomedullin 2)
- AKR1C3 (aldo-keto reductase family 1 member C3)
- PRB1 (proline rich protein BstNI subfamily 1)
- OCA2 (OCA2 melanosomal transmembrane protein)
- RRAGD (Ras related GTP binding D)
- MVK (mevalonate kinase)
- MSRB2 (methionine sulfoxide reductase B2)
- FUT2 (fucosyltransferase 2 (H blood group))
- YJU2 (YJU2 splicing factor homolog)
- HSPA6 (heat shock protein family A (Hsp70) member 6)
- SLC1A7 (solute carrier family 1 member 7)
- INTS15 (integrator complex subunit 15)
- ARHGAP33 (Rho GTPase activating protein 33)
- PIN1 (peptidylprolyl cis/trans isomerase, NIMA-interacting 1)
- DNAH3 (dynein axonemal heavy chain 3)
- SQSTM1 (sequestosome 1)
- BRF1 (BRF1 general transcription factor IIIB subunit)
- NOL3 (nucleolar protein 3)
- MCOLN1 (mucolipin TRP cation channel 1)
- ACACA (acetyl-CoA carboxylase alpha)
- ADGRA2 (adhesion G protein-coupled receptor A2)
- PKD1 (polycystin 1, transient receptor potential channel interacting)
- SH3BGR (SH3 domain binding glutamate rich protein)
- PCDHB6 (protocadherin beta 6)
- MINK1 (misshapen like kinase 1)
- HLA-C (major histocompatibility complex, class I, C)

Decreased expression (94):
- LMTK1 (lemur tail kinase 1)
- CAMK4 (calcium/calmodulin dependent protein kinase IV)
- UBIAD1 (UbiA prenyltransferase domain containing 1)
- EFNA3 (ephrin A3)
- CHRNG (cholinergic receptor nicotinic gamma subunit)
- MYOZ3 (myozenin 3)
- OXT (oxytocin/neurophysin I prepropeptide)
- VPS50 (VPS50 subunit of EARP/GARPII complex)
- MADCAM1 (mucosal vascular addressin cell adhesion molecule 1)
- POU5F1B (POU class 5 homeobox 1B)
- ZNF32 (zinc finger protein 32)
- SYNGR4 (synaptogyrin 4)
- ACVR2B (activin A receptor type 2B)
- LINC03124 (long independently transcribed non-coding RNA 3124)
- ASIP (agouti signaling protein)
- LGALS13 (galectin 13)
- PLA2G4C (phospholipase A2 group IVC)
- PARP8 (poly(ADP-ribose) polymerase family member 8)
- CRNN (cornulin)
- MTARC1 (mitochondrial amidoxime reducing component 1)
- KLHL3 (kelch like family member 3)
- MGC2889 (uncharacterized protein MGC2889)
- INO80D (INO80 complex subunit D)
- GAGE3
- GPC3 (glypican 3)
- DCAF16 (DDB1 and CUL4 associated factor 16)
- EPX (eosinophil peroxidase)
- ALDH2 (aldehyde dehydrogenase 2 family member)
- PPP1R14D (protein phosphatase 1 regulatory inhibitor subunit 14D)
- RNF185 (ring finger protein 185)
- NRSN2 (neurensin 2)
- PLCD1 (phospholipase C delta 1)
- GAL3ST4 (galactose-3-O-sulfotransferase 4)
- CYP1A1 (cytochrome P450 family 1 subfamily A member 1)
- TAS2R16 (taste 2 receptor member 16)
- EFNB1 (ephrin B1)
- AXIN1 (axin 1)
- CLIP3 (CAP-Gly domain containing linker protein 3)
- HCG9 (HLA complex group 9)
- STAB2 (stabilin 2)
- GLS2 (glutaminase 2)
- SERPINB10 (serpin family B member 10)
- CATSPERZ (catsper channel auxiliary subunit zeta)
- FZD4 (frizzled class receptor 4)
- NTN1 (netrin 1)
- VSIG4 (V-set and immunoglobulin domain containing 4)
- APOLD1 (apolipoprotein L domain containing 1)
- HSPB3 (heat shock protein family B (small) member 3)
- LIMS2 (LIM zinc finger domain containing 2)
- PLEKHA2 (pleckstrin homology domain containing A2)
- SOX21 (SRY-box transcription factor 21)
- LINC00339 (long independently transcribed non-coding RNA 339)
- PAGR1 (PAXIP1 associated glutamate rich protein 1)
- EAF2 (ELL associated factor 2)
- WT1-AS (WT1 antisense RNA)
- ROS1 (ROS proto-oncogene 1, receptor tyrosine kinase)
- SLC7A7 (solute carrier family 7 member 7)
- CPA3 (carboxypeptidase A3)
- NXPH3 (neurexophilin 3)
- CCR4 (C-C motif chemokine receptor 4)
- DYNC1I1 (dynein cytoplasmic 1 intermediate chain 1)
- SOAT1 (sterol O-acyltransferase 1)
- SIRT2 (sirtuin 2)
- CD3D (CD3 delta subunit of T-cell receptor complex)
- POLD4 (DNA polymerase delta 4, accessory subunit)
- CD82 (CD82 molecule)
- CLEC1A (C-type lectin domain family 1 member A)
- MELTF (melanotransferrin)
- TCN2 (transcobalamin 2)
- SPON2 (spondin 2)
- IL36RN (interleukin 36 receptor antagonist)
- TRMT2A (tRNA methyltransferase 2A)
- SYNDIG1 (synapse differentiation inducing 1)
- HYAL3 (hyaluronidase 3)
- CCDC15 (coiled-coil domain containing 15)
- MYL1 (myosin light chain 1)
- SCNN1G (sodium channel epithelial 1 subunit gamma)
- HTR3B (5-hydroxytryptamine receptor 3B)
- GUCA2A (guanylate cyclase activator 2A)
- SLC6A16 (solute carrier family 6 member 16)
- HOXD11 (homeobox D11)
- MUL1 (mitochondrial E3 ubiquitin protein ligase 1)
- OR10C1 (olfactory receptor family 10 subfamily C member 1)
- MAPK3 (mitogen-activated protein kinase 3)
- LIPG (lipase G, endothelial type)
- KCNJ2 (potassium inwardly rectifying channel subfamily J member 2)
- EMID1 (EMI domain containing 1)
- SELL (selectin L)
- RDH5 (retinol dehydrogenase 5)
- PRG3 (proteoglycan 3, pro eosinophil major basic protein 2)
- TSC22D4 (TSC22 domain family member 4)
- PSG7 (pregnancy specific beta-1-glycoprotein 7)
- ATXN8OS (ATXN8 opposite strand lncRNA)
- FLNC (filamin C)

Gene set: tanespimycin-221
